Organism: Homo sapiens
Source: Enrichr library LINCS L1000 Chem Pert
Set type: genes differentially expressed after treatment with a drug or compound
Resource: https://clue.io/

Up-regulated or higher (132):
AAK1, AASS, ABCA1, ABCB4, ABI2, ACTG1, ADAM11, ADCK2, ADH5, ADRA1A, AKAP9, AKIRIN2-AS1, ALDOB, AMACR, ANKRA2, ANKRD12, ANXA2P1, APBB2, APEH, APOE, ARPC2, ASRGL1, ATRAID, AVEN, BBS4,
BET1, BHLHE40, BNC2, BTN3A3, CAPRIN1, CAPZA2, CAV2, CCKAR, CCL17, CCR3, CD81, CDC40, CDC42EP4, CDHR1, CEP68, CEP76, CLN3, CLU, CPD, CRAT, CRBN, CREB1, CSF3R, CYP2E1, CYP2W1,
DDX18, DICER1, DNAI2, DNASE1L1, DNTTIP2, DTL, DUT, EI24, EIF4B, ENSA, EP300, ERGIC3, ERLIN1, ESR1, FAM149B1, FDFT1, FOXC2, GAS2, GMPPA, GNL3L, HAUS5, HEBP1, HERC2P3, HIGD1A, HLF,
HLTF, HSPH1, HTR5A, ID4, IFT122, IGHM, IL16, ITIH4, KAT7, KCNJ12, KHDRBS3, LOXL1, LYRM1, MAU2, MBNL2, MELK, MIA2, MTHFD2, MVB12B, NYX, OGT, PKP3, PLCE1, PLP2, PMM2,
PNP, POLR1HASP, PROS1, PRPF18, PRY, PTCD1, PTK2B, RAC2, RASA3, SH3BP5, SLC27A3, SMC1A, SRSF11, STIMATE, SYNGR3, TANC2, TANK, TBC1D1, TLCD3A, TP53, UBQLN2, VIPAS39, WASHC3, ZC3H7B, ZNF839,
ZNF84, ZNF93, ZNHIT1, ZNRF4, ZP2, ZRSR2, ZWINT

Down-regulated or lower (94):
AASDHPPT, ABCC6, ACSF2, ACTB, ADAM5, ALDH3B1, ALDH6A1, ANAPC5, ANKHD1, ANKRD2, ARHGAP35, ARL4C, ASMT, ATP2A3, ATP9A, BBS7, BNIP3, C2CD2, CALM1, CALR, CAPNS1, CAPRIN1, CASP10, CBLB, CCDC15,
CCDC33, CCDC40, CD24, CD7, CDC14B, CDKN1A, CES3, CLIC4, CLTCL1, CMPK1, COL1A1, COPS7B, COPS8, CPNE3, CPNE6, CREBBP, CRYGB, CRYGC, DCP1A, DDX27, DHRS2, DNAJA2, DSN1, DUSP3, DYNLL1,
DYRK1B, EEF1D, EGFR, EID1, ELOVL6, ETF1, FMO2, GABRA6, GAR1, GATA3, GFI1B, GNPAT, GPR161, GUCY1A2, H4C4, ICAM1, IFNA2, IGFBP1, IKBKB, IL1R1, KYAT3, LSR, MNAT1, MSH6, MTCL1,
MYL9, NRCAM, NRP1, NRSN2, NRTN, OPLAH, PIP4K2B, PLXND1, POP4, RAB27A, RETREG2, STAT5B, TIMM17B, TMCO1, TMEM248, TRAPPC6A, WIPF2, ZSCAN18, ZSCAN2

Gene set: CPC008 MCF7 24H-ncgc00182378-01-10.0
